BRD-K15588452_R-96544 hydrochloride_HA1E_24.0_h_10.0_um
Homo sapiens, Harmonizome dataset LINCS L1000 CMAP Signatures of Differentially Expressed Genes for Small Molecules

Set type: small molecule perturbation
Association: gene-small molecule associations by differential expression of gene following small molecule perturbation
Measurement: gene expression by L1000 assay

Increased expression (48):
1060P11.3 ACAT2 AKR1C1 CAMK2N1 CAST COL10A1 CTSH CXADR CYP4B1 CYP51A1 DHCR24 DHCR7 DNMT3A EBP ELOVL6 FADS1 FADS2 FDFT1 FDPS FGG FTH1 GPNMB HLA-E HMGCR HMGCS1
IDI1 INHBA INSIG1 LDLR LIMCH1 MAFB MSMO1 NUPR1 PLEKHM1 PPP1R3C PRUNE2 RARRES2 RGCC RNF128 RPS4Y1 S100A9 SCD SPARC SQLE SULT1A1 TIMP3 TMEM97 TNFSF10

Decreased expression (34):
- DEFB4A (defensin beta 4A)
- TENT5C (terminal nucleotidyltransferase 5C)
- ADM (adrenomedullin)
- ECI2 (enoyl-CoA delta isomerase 2)
- JCHAIN (joining chain of multimeric IgA and IgM)
- RCAN1 (regulator of calcineurin 1)
- IGKV4-1 (immunoglobulin kappa variable 4-1)
- F3 (coagulation factor III, tissue factor)
- HILPDA (hypoxia inducible lipid droplet associated)
- GPM6B (glycoprotein M6B)
- APOD (apolipoprotein D)
- CFLAR (CASP8 and FADD like apoptosis regulator)
- SSR1 (signal sequence receptor subunit 1)
- CHL1 (cell adhesion molecule L1 like)
- PTP4A2 (protein tyrosine phosphatase 4A2)
- COL6A2 (collagen type VI alpha 2 chain)
- IGFBP5 (insulin like growth factor binding protein 5)
- GATM (glycine amidinotransferase)
- GLIPR1 (GLI pathogenesis related 1)
- IGL (immunoglobulin lambda locus)
- TM9SF3 (transmembrane 9 superfamily member 3)
- DNM1L (dynamin 1L)
- DNAJB6 (DnaJ heat shock protein family (Hsp40) member B6)
- TNC (tenascin C)
- ABL1 (ABL proto-oncogene 1, non-receptor tyrosine kinase)
- NIBAN1 (niban apoptosis regulator 1)
- GRIA2 (glutamate ionotropic receptor AMPA type subunit 2)
- CDKN1C (cyclin dependent kinase inhibitor 1C)
- CCL2 (C-C motif chemokine ligand 2)
- CXCL13 (C-X-C motif chemokine ligand 13)
- CXCL12 (C-X-C motif chemokine ligand 12)
- MYBL1 (MYB proto-oncogene like 1)
- SLC7A5 (solute carrier family 7 member 5)
- RNF167 (ring finger protein 167)
